Gene set: Mapping Allelome Tissue-Specific Allelic GSE75957 30
Species: Mus musculus
Database: Enrichr library RNAseq Automatic GEO Signatures Mouse
Study: GSE75957
Set type: genes differentially expressed between conditions of a GEO RNA-seq study

Up-regulated or higher (250):
Chn2, Ube3a, Pi4ka, Dlg4, Gnal, Ptprd, Prkacb, Mbp, Aplp1, Cacna2d1, Dnm3, Pfn2, Atxn1, Scrn1, Ssbp2, Stxbp1, Map1a, Trim37, Rab6b, Akap11, Enpp5, Sacs, Cntn1, Psd3, Clu,
Hdgfl3, Plcxd2, Myo5a, Sfxn5, Cyfip2, Plekhb2, Bend6, Gramd1b, Dock4, Aldoc, Ccdc107, Syt7, Tmod2, Sez6l2, Hspa4l, Ppp3ca, Ncald, Gm21769, Gls, R3hdm1, Slc22a17, Atp8a1, Hivep2, Gprasp1, Cacna1e,
Sorl1, Ank2, Tef, Adarb1, Gm42669, Dennd5b, Spire1, Map1b, Paqr8, Cadm1, Kif1b, Kifc2, Sparcl1, Rora, Clstn3, Myo9a, Nebl, Scai, Olfm1, Prkar1b, Adcy1, Gprc5b, Adgrl1, Adam22, Ids,
Nsf, Creb5, Tcaf1, Pkia, Atp1b1, Clstn1, Ahi1, Lrp11, Unc13a, Bicd1, Fmn1, Scn8a, Synj1, Garnl3, Kif3c, Aak1, Gas7, Pgm2l1, Syne1, Ryr2, Camk2a, Kcnb1, Sorbs2, Cplx2, Ogfrl1,
Rasgrp1, Prepl, Arhgef4, Atp6v0e2, Cx3cl1, Micu3, Cit, mt-Nd3, Mbnl1, Prnp, Sptb, Tmem47, Gabbr1, Reep1, Thra, Nsmf, Cplx1, Abca2, Camk2g, Osbpl1a, Dclk1, Atp2a2, Fry, Mef2c, Tspyl4,
Ttll7, Asrgl1, Ntrk2, Gnao1, Ccdc88a, Abat, Scd2, Akt3, Slc6a17, Prkca, Itpr1, Spock2, Dnm1, Gpm6b, Trank1, Slc2a13, Sirpa, Rapgef4, Serinc1, Ptprs, Mturn, Plcb1, Atp1a2, Cnp, Plxna4,
Camkk2, Syt11, Reln, Agtpbp1, Ppm1k, Pde4d, Kcna2, Chn1, Dennd11, Sv2b, Gprasp2, Neto2, Ptk2b, Slc1a2, Ndrg2, Mindy2, Map2, Mapt, Pbx1, Dpysl2, Opcml, Cbln3, Tnik, Ptbp2, Nbea,
Slc8a1, Cdkl5, Dmd, Klc2, Wdr7, Tcf4, Rabgap1l, Tspan7, Kif5a, Zfyve9, Glul, Hycc2, Camk2b, Rasgrf1, Slc1a3, Snn, Kif5c, Strbp, Adora1, Camk2n1, Ncdn, Adam23, Dpp10, Ndrg3, Trim2,
Arhgap35, Prickle2, Arhgap32, Cbx6, Nrcam, Madd, Gria4, Pak1, Kif1a, Ckmt1, Napb, Ppm1l, Tmx4, Camk4, Cacnb4, Sptbn2, Reps2, Kif21a, Tppp, Apoe, Smim13, Eno2, Kalrn, Cdh2, Sort1,
Nptxr, Unc5c, Tln2, Gnai1, Clasp2, Add2, Pikfyve, Cpe, Celf2, Ttc3, Atp1b2, Disp2, Adgrl3, Arnt2, Mtrnr2l7, Nsg1, Ralgapa1, Ank3, Zbtb20, Snhg11, Zeb2, Fat2, Nf1, Epha4, Cask

Down-regulated or lower (250):
Aamp, Acadm, Aco1, Actg1, Actn4, Adcy7, Adgrf5, Adgrg1, Adgrg6, Afap1, Afap1l2, Ahnak, Akt1, Alpl, Amot, Amotl2, Ankrd13a, Anp32b, Anxa2, Anxa4, Anxa5, Arhgap10, Arhgap29, Arhgap31, Arhgef1,
Arhgef5, Arhgef6, Arpc2, Atp11a, Atxn10, Baz2a, Bbx, Bcap31, Bcar3, Brd3, C2cd2, Ca4, Cald1, Calu, Cd164, Cd9, Cdh5, Clic4, Clip2, Cmtm4, Col4a1, Col4a2, Creb3, Csnk1d, Ctdspl,
Ctnna1, Ctnnd1, Ctr9, Ctsa, Cul4b, Cul7, Cyb5r3, Dag1, Ddb1, Ddr1, Dlg5, Dnm2, Dock5, Dsg2, Ehd1, Eif1a, Eif3a, Eif4g1, Epas1, Epn3, Eps8l2, Erlin2, Ets2, Ezr, Fabp3,
Fam120a, Fbxl19, Fbxw8, Fermt2, Flnb, Fn1, Fndc3b, Ftl1-ps1, Gjb2, Glmp, Gm2a, Gm8797, Gnai2, Gnai3, Gprc5c, Grb10, Hbb-bt, Hdlbp, Hic2, Hmgn2, Hnrnpa2b1, Hnrnpf, Hsd17b4, Hspg2, Igf2,
Igf2r, Inf2, Iqgap1, Itga3, Itgb1, Jade1, Jade3, Jup, Kank1, Khnyn, Kif1c, Klf6, Klhl13, Kmt5a, Krt18, Krt8, Lama5, Lamb1, Lamb2, Lamc1, Las1l, Lasp1, Lepr, Lgals1, Lima1,
Lzts2, Maged2, Map4k4, Marcksl1, Mbnl3, Mest, Mlec, Mob1a, Morc4, Mtmr4, Mvp, Myadm, Myh9, Myo10, Myo18a, Myo1b, Myo1c, N4bp2, Nabp1, Natd1, Ndrg1, Niban2, Nid1, Nucleolin, Obsl1,
Odc1, P4hb, Pabpc1, Pakap, Parp4, Pcbp1, Pdia3, Pecam1, Peg10, Peg3, Pex5, Phf13, Pkn2, Plagl1, Plekha7, Plekhh1, Plin2, Plxnb1, Podxl, Poldip3, Ptbp1, Ptbp3, Pttg1ip, Pxn, Tns1,
Rad21, Rad23b, Rap1b, Rap2c, Rapgef1, Rbbp7, Rbms1, Rbms2, Rdx, Rflnb, Ripor1, Rlim, Rnd2, Rnf4, Rpl10, Rpl4, Rplp0, Rrbp1, Rxra, Rybp, Sdc1, Sec24c, Sec61a1, Septin2, Septin9,
Sfmbt2, Sin3b, Slc13a4, Slc16a1, Slc2a1, Slc30a1, Slc35f5, Slc38a1, Slc38a4, Slc39a14, Slc3a2, Slc40a1, Slc45a4, Slc4a2, Slc7a1, Slc7a5, Snx9, Sparc, Spen, Stt3a, Tab2, Tacc2, Tbrg1, Tdrp, Tfrc,
Tgfbr3, Tgm2, Tln1, Tmem123, Tmod3, Tns3, Tpcn1, Tpm4, Tpt1, Trip12, Uaca, Uba6, Ubb, Ube2h, Ube2z, Unc5b, Vasp, Vat1, Vcl, Wwc2, Wwtr1, Yap1, Zfp568, Zfp655, Zim1
